# ARID3A (DataSet_02_50)

Organism: Homo sapiens
Source: KnockTF
Method: differential expression after knockdown or knockout of a transcription factor or cofactor; direction is not given

Most changed genes, in the source's order (500):
TULP1, DPP6, ADAM12, EPS8, MPPED2, ZNF704, CYP4F8, PKHD1L1, NOS1, ADAMTS1, LIN7A, CHIT1, RGS6, LMO3, MDFIC, CHRFAM7A, DCLK1, RASGRF1, ENOX1, DNAH12, GDPD4, SSX4B, MRO, PRTG, KLKP1,
B3GAT1, ARSI, STOX2, SELL, CFTR, PTPN3, ZNF462, WDR87, ZBTB7C, MYO3A, MLPH, MDFI, SPMIP6, ADAMTSL1, SLC22A25, ATP6V1G2, ISM2, FREM2, DPYSL5, GPR156, LRGUK, PSG9, LPAR6, BCL11A, SLC1A3,
ENPP2, ESR1, ITK, ATP10B, SHE, IGSF22, MOG, OSBPL1A, TMEM174, MEGF11, CHRNA3, LRRC4C, SH2D1A, PAPSS2, CD247, RIMS4, CCDC110, KRT78, CDH2, PSORS1C1, LY6G6F, MTUS1, CADPS, RSPH10B, SLC4A4,
TFEC, GABRA4, NOVA1, SYT8, CACNA1D, KCNJ15, CCDC190, KIF4B, LAMA2, SORCS2, CAP2, HEPACAM, DNAH2, SLC38A3, ZFP28, RFPL1, SNAP91, FRY, FBN3, MIXL1, ZNF682, FRG2B, BMP7, NR5A2, DUSP6,
PLPPR1, BARX2, CLNK, SLC38A11, SPON1, HMOX1, IGFBP3, SULT2A1, PLEKHG1, SAG, SLC47A1, ZMAT4, CTNNA3, SMOC1, NRXN1, WDR38, RIPOR2, PROM2, MED12L, MGP, LRRC10B, ATP2C2, FGF1, LRRC19, KRTAP5-1,
VSX1, LSP1, LRP2, F3, PTGFR, TUBA3E, PDLIM3, NRG2, SGCB, PODN, PCSK1, TAC4, GRIN2A, PDE6G, HUNK, EPN3, TMEM40, RFX4, CD36, GASK1B, BNC2, SLC6A10P, ALDH3A2, SPP1, RARRES1,
DCC, TBC1D28, DNAH9, GLOD5, PGLYRP3, IFI44L, LOC100422737, SLC4A8, GRAMD1B, TBX5, NECAB2, CCN6, LOX, KLRD1, RGS8, GPR84, LMAN1L, THNSL2, SCN1A, CCDC144BP, EPHB1, FAT3, ZNF492, RGR, OR1D5,
USHBP1, RDH8, ATP6V0A4, CMKLR2, ABLIM1, SLC14A1, FLI1, SOX7, RIMS2, EYA4, SEMA3D, SCTR, SLC22A8, RAB3C, ELAVL4, TDRD10, ALPI, RAPSN, VXN, AMZ1, NAALADL2, MAGEB16, ANK2, ATP8B4, GBX1,
USH2A, FNDC7, ZNF385D, AQP2, FAM149A, CLIC5, AIM2, GLB1L3, SPINK13, LMCD1, HSD17B2, SAMD13, TNNC1, KCNQ2, SRPX2, COL12A1, SSPN, SACK1C, ADAMTS18, DPEP3, SLIT2, HMGA2, ABCA9, GRIK3, RTP1,
ZFP3, EPHB3, NOG, OR1D2, MUC6, SRL, GCNT1, HS3ST5, TFAP2C, LPL, KIAA1217, CCR2, LINC03040, STK31, H4C12, ARNT2, PLA2G2A, PSG5, VCAN, C6, CELSR1, ADCYAP1R1, FOLH1, THBS4, B4GALT6,
LRRC70, LINC02389, RPPH1, FOLR2, CHI3L2, OR4D9, ZNF471, NACA4P, AP1M2, KRT42P, AMOTL2, PRKG2, OR2G2, THSD7A, ADA2, HRH3, LILRB1, CYP2C18, CD86, IGFBP2, GNLY, SLC34A1, ANGPTL2, MMRN1, GALNT13,
SLC26A7, NTNG1, NDST3, RET, NIPAL4, RIMKLA, HES7, WBP2NL, CCIN, DBIL5P2, LOC100130950, CCL5, GDAP1L1, C4BPA, STAMBPL1, LHX1, CDH3, LRMDA, CD1E, SLC13A5, DDO, PAK3, SAMD3, IL13, SIRPB2,
TRIM39-RPP21, ZIM2, TGM4, WNT6, GPR155, ADCY2, NXPH1, KAAG1, PDPN, VSNL1, HSPA12A, GDNF, PCDH7, SUSD5, CIDEC, KCNMB2, CTAGE4, NPM2, TNNC2, H4C2, CD209, AGR2, SYT6, JPH2, KRT222,
FXYD4, KANK4, LRRTM4, MDGA2, PART1, OR2T3, OR2T8, ODAPH, SLC9A9, HAL, TFF1, HPR, ANKRD6, LIMS3, PCBP3, LAMA4, CDH7, RAPGEF4, COL20A1, HGD, WNT5A, STEAP4, MYO5C, ACSBG2, DSG3,
ELF5, UCN2, GABRA2, DMP1, PPP2R2B, CXCR1, ALB, FBXO40, GUCY1A1, CLEC1B, ACOX2, NSG2, DLGAP1, ALK, ERBB4, FAM111B, PAX5, MBP, MAFB, SALL3, MGAM, ZNF618, OR4N3P, KCNQ5, MRGPRG,
COL27A1, LRRN2, SV2C, PLA2G10, SHISA9, OR13A1, FGF12, CDO1, SPARCL1, GRM2, ZBTB20, OR10G3, ABCG4, FEZF1, PCDH10, ANO5, TMEM119, POU5F2, CMTM7, NRP1, PCOLCE2, GLT8D2, FBLN7, SORBS2, PLXDC1,
FOXL1, ZBTB32, TNFRSF11A, LGALS4, EGFLAM, LTF, TNC, MFNG, KLF8, SLC1A1, VWF, SIX3, C1QL2, CCDC3, LGI2, ENPP6, KIF6, TMEM63C, RCAN2, THEMIS, TMEM132C, PLA2G4E, RNASE11, SP140, HSD17B3,
ALPK3, CATSPERB, RAX, AGXT, JAG1, NLRP14, MOBP, LMOD2, RAET1K, TLR9, CHI3L1, OR10V1, PRKN, COL16A1, SIRPB1, CPN1, TAGAP, LDHAL6A, RNF150, OR7G2, UGT1A7, OSCP1, CYGB, NKAIN2, SAXO5,
EPB41L3, HCN4, DIP2C, CDH12, GPRC6A, TACSTD2, C6orf141, CBLN1, CRB1, TAC1, SOBP, CSH2, ACTN3, DOCK5, PTP4A1, CCKBR, TAFA3, ZFP2, RMRP, CYP4X1, CST7, ATP4A, FCRL1, ACSM2A, CACNG7,
CCDC68, ADARB2, C1QTNF1, ETS1, RPL13AP6, PGBD3, RHEX, IBSP, ADAM28, MSH4, PRDM6, PDE6C, SEPTIN3, RASD2, PTPRZ1, JHY, FZD10, NEK11, PRG4, CHST8, EPB41L4A, CCL25, HHLA1, DDC, CHRM3
